# GJA5

Organism: Homo sapiens
Source: Harmonizome dataset LINCS L1000 CMAP CRISPR Knockout Consensus Signatures
Set type: gene perturbation
Association: gene-gene associations by differential expression of gene A following perturbation of gene B
Measurement: gene expression by L1000 assay

gap junction protein, alpha 5, 40kDa. This gene is a member of the connexin gene family. The encoded protein is a component of gap junctions, which are composed of arrays of intercellular channels that provide a route for the diffusion of low molecular weight materials from cell to cell. Mutations in this gene may be associated with atrial fibrillation. Alternatively spliced transcript variants encoding the same isoform have been described. [provided by RefSeq, Jul 2008] (NCBI Entrez Gene Database, 2702)

Increased expression (250):
RPS4Y1, KDM5D, EIF1AY, BIRC3, ASS1, SPON1, SPATS2L, CA2, LTF, CAMK2N1, PUF60, MSMB, ATF3, PCNA, VCAM1, MLF1, CCNB1IP1, LCN2, RGS10, TNIP1, S100A9, BIRC2, IFIT1, CD58, HSPA6,
ASNS, GRAMD2B, ARPP19, ANOS1, CTSH, IFI44L, SLC44A4, MX1, BLVRB, MMP10, PLAAT3, SIRT3, CTNNAL1, ACOT9, IFITM2, IRF7, CXCL10, PPP2R3C, APOBEC3G, ZNF277, CITED2, DEFB1, HERC6, STEAP1, SOX9,
DDX3Y, OAS1, H2BC5, ACP3, OLFML2B, REEP5, IFI44, NPC2, CASP7, TOX3, EEF1D, HTATIP2, SGCB, EVI2A, SGMS1, RTP4, RSL1D1, CLDN10, ATP6V1D, SMPDL3A, TNFAIP2, CHAC1, WFDC2, SAT1, MMD,
NUDT4, EZR, GPX1, MDK, NID2, PPP1R15A, HSPA1A, SERPINH1, CDC42, IFITM1, FTH1, PTK2, MAPKAPK5, NEU1, HSPA4L, PCSK6, TBC1D8, DEPTOR, BHLHE41, TSPAN1, PLAU, MAP4K4, NHS, MMP9, G0S2,
F5, CCN2, BUD31, CDC42EP3, IFIH1, DDIT3, CEP15, CP, TMEM135, SEPTIN10, CHKB, MNDA, DNAJB9, H2AC25, ALOX5, FOXC1, FAM171A1, NR4A2, NME5, EGR2, S100P, GAS6, COL11A1, PTGES, GMPR,
FAS, ATF7IP, RGS2, UBL3, ZFAND1, NPTX2, LXN, MOSPD1, IFIT3, RAB9A, TAB2, ACP5, SERPINF1, HBD, IFITM3, AMPD3, LAMC2, MAGEB2, ETNK1, NUPR1, YPEL5, SOD2, FXYD2, CKS2, PHLDA2,
RAB40B, STK10, RPS5, CSTA, CXCL13, MICA, NELL2, BBOX1, EPS8, SMARCD3, ARG1, CLEC4A, SPR, TIMM9, ITGAM, USP18, SLC38A6, CCL20, LGR4, SIK1, CSGALNACT1, UFM1, FBXO21, CCNG2, RARRES1,
ARID5B, CEL, WNT5B, CHST15, BAG2, RGS1, SNHG32, AGR2, CDKN2A, UGCG, DUSP10, BBIP1, KCTD5, BPGM, FBXO3, SC5D, DHRS9, OSR2, MYO5A, NEDD9, LGALS3, CSRP3, PLEKHF2, TMSB15A, GRB7,
DNALI1, FOXD1, ZNF195, IL15, TSPAN31, CNOT4, IGBP1, AK1, MYO1B, CFB, FHOD3, PGGHG, TPP1, ZNF394, QPCT, HOXD3, EGR1, RAD51C, ZNHIT1, SCGB1A1, HSPH1, GALNT14, CRIP1, SULT1C2, COMMD3,
GMPR2, RASGRP1, CDKN2C, THG1L, PON2, PCOLCE, PIP5K1A, HLA-DMB, TMC5, FZD7, MEPCE, CLIC5, IMPA1, TNFRSF14, ADH5, CETN2, SAR1B, DSE, CEACAM8, DRAM1, BTG3, TSPAN4, CRYM, THY1, FAM13A

Decreased expression (249):
XIC, CXCL14, HOPX, E2F2, SCGB2A2, AZGP1, RGS5, APOD, SPINK2, DSG3, PLK1, AKR1B10, CCNB1, OPHN1, IGF2BP3, MELK, GNAS, PDE8B, ABLIM1, TOR1A, FHL1, SMC1A, SERPINB5, APOB, ALB,
CRABP1, DYNC1LI2, SPRR1B, LPP, ZIC1, APOA1, CHST2, SLC29A1, HNRNPA3, GOLGA8A, SPRR3, PCDH9, TFDP1, TMPRSS11E, ZNF512B, MT1X, FABP4, NDFIP1, SCGB1D2, REG3A, PRUNE2, TFF3, LYN, TFPI, KCNJ16,
PMM2, U2AF1, MT1E, KRT14, CALR, SCG5, FABP1, DEFA5, GPSM2, CAMK2B, IPO9, MAGEA3, CLIC3, HEATR1, MCCC2, MANSC1, MT1H, SFRP1, MGP, KANK1, SLC38A1, DPYD, NUCKS1, TLE2, CFD,
GNG11, ID4, ENAH, TRPS1, TPM4, ACTN4, FSD1, APOC3, TCTN2, SEL1L3, F3, SUSD5, NTRK2, GRIA2, MAP7, PIGB, SYNM, PNMA2, VTCN1, HAMP, CDC25B, NKX2-2, GOLGA8H, CD74, RNPS1,
NBPF10, ID1, LRP8, EPN2, SLC26A2, SPRR2B, RBMS1, FOXE1, SCD5, COL4A5, CNOT7, FMOD, GAP43, PRKDC, ASF1B, HTATSF1, FZD1, GINS1, BEX1, MSX1, BMP7, KIF11, SPRY2, SPRR1A, NDRG4,
TGFBR3, KIF14, CD320, YWHAE, ADGRE1, CALB1, METRN, ANXA10, CBS, TIMM22, PKP1, IKZF1, SERPINA3, SOX11, FASN, AKAP7, SPRED2, EIF1AX, OGFOD1, NAV2, KRT6A, ZFP36L2, ZMIZ1, TNKS, MCM4,
DDX21, PCSK1, SMARCC2, GATAD2A, UBE2S, AQP3, SLC2A10, HIP1R, MAGEA12, TRIP13, TCF4, NRCAM, PBX1, HELLS, GTSE1, UBA6, PLPP2, FUBP1, KIF5B, ADD3, ABCB1, MTCL1, SNTB2, THPO, PSMD11,
KRT16, LSM5, FOXM1, PITX1, PTPRZ1, CNR1, CIAPIN1, EPB41L4B, MEOX2, HNRNPK, TLR4, IKBKE, DUOX2, NFASC, AHCYL1, NPDC1, MIS18A, ICMT, NRXN3, SLC5A6, BMP6, PIM1, IGFBP2, PEBP1, ABHD2,
CENPB, PCSK1N, SEMA5A, GNG12, MEN1, LMO3, PPBP, TINAGL1, APOA4, CXCL12, SRGN, HNRNPD, DSP, PLSCR4, CALML3, TG, FCGBP, PRR7, HSD17B6, ACTB, RUFY3, ADGRG6, BRD4, MT1HL1, DGCR8,
NUP93, MT1M, CDK19, IFRD2, SRM, SMC2, NUDT21, KCNK12, COQ9, CHEK1, KDM5C, BCHE, DCHS1, FZD10, SHMT1, DSC2, PTBP1, TSHR, PDGFD, ZNF580, GALNT10, FLOT2, ASCL1, CBX5

Link: https://ncbi.nlm.nih.gov/gene/2702
